Structural Classes Activating Foxa1 GSE123619 4
Homo sapiens, Enrichr library RNAseq Automatic GEO Signatures Human

Study: GSE123619
Set type: genes differentially expressed between conditions of a GEO RNA-seq study

Up-regulated or higher (250):
SEPTIN9, SPRY3, COL5A1, B3GNT3, IKZF3, RHOU, VSTM2A, CHD5, FAM110B, LBH, GC, TRHDE, ALDH1A1, NTRK2, ZNF782, POU2AF3, STAC, ODAM, TTR, BASP1, SH2D5, RORB, NCALD, SUGCT, TPPP3,
NEFL, SLITRK1, PLPP4, CTSV, ME1, LFNG, GMNC, IGFBP5, TIMP3, ARHGEF3, MMP28, DYRK2, GRIK3, ANO5, ANKRD18CP, SLC35F1, CD44, SUOX, STX2, ST18, KRT7, ERO1B, MBOAT1, SYCP2, HBA2,
SLC6A17, IFIT5, BCAM, MGAT4C, TRIM9, GABRB2, KLK11, FEV, SH3PXD2A, RP11-613M10.8, SSTR5, COL5A2, ITPR2, PLCB2, KCNC4, GSTM3, CLSTN2, UNC79, ABCC6P1, WFDC2, LONRF1, SLC6A19, TMLHE, KCNQ2, ACSL4,
TRERF1, CFHR3, CNRIP1, KIF26B, NMNAT2, CDHR2, HS3ST1, TMBIM1, ASAP1, GRM5, CACNA1G, SCIN, CLDN8, MARVELD1, CDK6, B3GALT5, PCDH11X, SULT2B1, STC1, MEF2C, HBEGF, HCN1, CSRNP3, DPYSL4, DNMBP,
TAOK3, MAML2, SCN2A, MT3, ITGB6, RIN1, FEZF1, SLC16A3, MRPS10, NFIB, DNAH2, TUBB2B, ANXA2, TNNC1, HOMEZ, CACNA1H, LUZP2, B3GNT5, SACK1E, CREB3L1, ENO1P1, JAKMIP1, GRAMD1C, SLC8A2, TRAP1,
GRM3, TBPL1, CHL1, CHST2, LIPH, P2RY1, RAPGEF5, MOXD1, POMGNT1, SUSD2, SLC7A8, CPAMD8, DLX3, IGF2BP3, MSX1, HTR1F, DBNDD2, LPL, CACNB4, SYT14, SLC38A11, FES, BTG2, RHOBTB1, HOMER1,
SNTG1, HSD11B2, EDARADD, LURAP1, CDHR1, OAS3, GABRA1, MAPT, OSMR, KRT8, NYNRIN, RPS6KA3, SOHLH2, MAF, PIK3R3, TLR3, STS, RTN1, ANXA1, PHF19, POU2AF2, MBNL2, STIM1, TSPAN1, ACADL,
TRIM49, FGF14, CMBL, AP000295.9, SLC9A1, CRYBA2, ANXA10, GPR158, LGALS4, ADGRL3, LRRC36, HOXA11, LXN, ELF5, SLC6A3, PTPRR, SNX10, ATP1B1, PREX2, ZBTB8B, ANKRD30B, TMEM179, ELAVL2, BIRC3, PNMA2,
RASEF, EGFR, BRINP1, PWWP3B, FAM174B, BMAL2, SLC5A8, TLK1, HS3ST4, TANK, SCNN1A, AGR2, SERTAD4, FDX1, C1QL4, CMIP, RHOF, CFC1, PPP1R1B, FAM133A, ARL2-SNX15, CHD4, NAP1L3, PLXNA4, SLFN13,
LIFR, JAKMIP3, FGF2, SPTSSB, NFATC1, MALL, NWD2, HOXA10, NXPH2, TMPRSS2, TBX19, INPP5A, CELF4, LAT2, FURIN, NT5C3A, MAFF, REG4, GALNT3, NXPH1, C11orf21, TNFSF15, IQGAP2, BTBD19, NUDT12

Down-regulated or lower (250):
AACSP1, AC008522.1, AC136616.1, ACAA2, AD000671.6, ADA2, ADAM9, ADRA1A, ADRA2A, AJUBA, AP000347.2, AP000347.4, APBA3, ARHGAP29, ARHGEF37, ARL6IP1, ARL8B, ARMCX6, ARV1, ASNS, ATP2B4, ATXN7L3B, AZI2, BAX, BCL3,
BDH1, BID, BOK, BP-21201H5.1, BRD1, BTBD6, BTD, C17orf58, C3orf70, C3orf80, C5orf58, CABIN1, CACNA2D2, CALCB, CAPN7, CBS, CBX6, CBX7, CCDC57, CCDC66, CD37, CDC42EP1, CELF3, CEP89, CES5AP1,
CFAP43, CHAC1, CITED2, CNIH4, COL27A1, CSPG4, CSTB, CXCR5, DBN1, DDX53, DGCR8, DHRS2, DHRS3, DIP2C, DLX2, DNAL4, DNALI1, DPEP3, DUSP26, DUX4L35, EFNA4, EIF4ENIF1, EMP2, ERBB3, EVPL,
EXOG, FAM13B, FAM43A, FAM90A1, FCAR, FGFR1, FRMD6, FSCN1, FTH1, GALNT8, GGA1, GGT1, GNPAT, GORASP1, GPT2, GUCY1B1, GUCY2D, HAX1, HBE1, HEXIM2, HLA-E, HPGD, HPS4, HRAS, ID4,
IFT172, IFT22, IGF1R, IGLV6-57, IGSF8, IL17RE, IL17REL, IMPG1, IP6K1, IQANK1, IQGAP3, IRF2BP2, KB-1269D1.8, KLHL22, KRT19, LARS1, LGALS1, LIME1, LONP1, LRRC73, LZTFL1, MAGEA11, MAP1LC3A, MAPK11, MAPK15,
MKRN2, MORC2, MRPL15, MTDH, MTHFD2, NCAPH2, NEFH, NEK6, NEO1, NEURL1B, NLRP2, NOTCH3, NPC2, NRF1, NT5C1B, NUCB2, NXF2, OCIAD2, OR51B4, P4HTM, PACSIN2, PASK, PATZ1, PCBP4, PCK2,
PEA15, PELI3, PFN1P6, PHF20L1, PITPNC1, PLXNA1, PLXNB1, PPP3CA, PRAG1, PRAME, PRICKLE2, PRKCSH, PROSER2, PRSS21, PSAT1, PSPH, PTBP3, PTP4A3, PTPN23, PTPRS, RAB43, RABL2B, RAD54L2, RANGAP1, RASSF1,
RBM15B, RBSN, RCBTB1, RFPL1, RGS3, RHPN1, RIMS3, RIPOR2, RNF180, RP11-1212A22.1, RP11-187C18.3, RP11-631M21.7, SAPCD1, SDR42E1, SEC22C, SERPINH1, SFI1, SIPA1L2, SLC1A5, SLC22A11, SLC27A3, SLC2A11, SLC6A10P, SLC7A11, SLC7A5,
SMCO4, SMDT1, ST3GAL1, STIMATE, STYXL2, SUMO3, SUN2, SV2A, SYNGR1, TADA3, TBC1D3C, TBC1D5, TBL1Y, TCEA1, TCF7L1, TCIM, TCTN2, TEAD2, TES, THAP3, THBS1, TLE5, TMEM43, TP53I11, TPTEP1,
TRIM11, TRIOBP, TRMT2A, UBE2A, UBE2E3, UBP1, UCN, UPB1, USP43, VHL, VIL1, VOPP1, WARS1, WT1, WWTR1, ZBTB7B, ZC3H11B, ZC3H7B, ZDHHC8, ZDHHC8BP, ZNF197, ZNF496, ZNF623, ZNF629, ZNF821
